# 5253409-961

Organism: Homo sapiens
Source: Harmonizome dataset CMAP Signatures of Differentially Expressed Genes for Small Molecules
Set type: small molecule perturbation
Association: gene-small molecule associations by differential expression of gene following small molecule perturbation
Measurement: gene expression by microarray

Increased expression (99):
ABCC3 ADM AMFR ATF3 ATP2B2 AURKA BHLHE40 CDKAL1 CLDN1 COL2A1 CRTC1 CRYAB CSNK1G1 CSRP2 CTDSPL CYP1A1 DDIT3 DMC1 DNAJA4 DNAJB1 DNAJB4 DUSP1 DYRK3 EDA EGR1
ERP44 ETV5 EXOC7 FANCA FLJ22184 FOS FOSL1 FSD1 GEM GREB1 GSAP HEG1 HMOX1 HSPA1L HSPA6 ICOSLG IER5 IGHG1 IL17RA IL2RB IQCK ISG20 JUN KCNK15 KLRA1P
LAT2 LINC03124 LOC644450 LPIN1 MAFF MAGOH2P MAOB MAP1B MAP3K12 MITF MPP3 MTRF1L MYO10 MYO9B NEAT1 NXPE3 OVOL1 PDE9A PHLDA1 PIM2 PLAGL1 PPP1R15A RABGAP1 RARA RGS2
RHOQ ROM1 RPL10 SERPINH1 SH3BGR SLC1A4 SLC7A11 SMG5 SND1-IT1 TMEM144 TMEM53 TNFAIP2 TRPV1 TSPAN9 TSPYL2 UBE2I USP12 USP36 WDR62 ZFP36L1 ZNF10 ZNF444 ZNF76 ZNF79

Decreased expression (96):
- INSIG2 (insulin induced gene 2)
- FOXC1 (forkhead box C1)
- KBTBD4 (kelch repeat and BTB domain containing 4)
- MANEA (mannosidase endo-alpha)
- TRPM4 (transient receptor potential cation channel subfamily M member 4)
- PRR15L (proline rich 15 like)
- ZNF573 (zinc finger protein 573)
- BAK1 (BCL2 antagonist/killer 1)
- FBRS (fibrosin)
- SREBF1 (sterol regulatory element binding transcription factor 1)
- MB (myoglobin)
- CGREF1 (cell growth regulator with EF-hand domain 1)
- P2RY6 (pyrimidinergic receptor P2Y6)
- RAB23 (RAB23, member RAS oncogene family)
- RLN2 (relaxin 2)
- ARID5B (AT-rich interaction domain 5B)
- C1orf115 (chromosome 1 open reading frame 115)
- IL15RA (interleukin 15 receptor subunit alpha)
- NPM3 (nucleophosmin/nucleoplasmin 3)
- ACOT8 (acyl-CoA thioesterase 8)
- CHUK (component of inhibitor of nuclear factor kappa B kinase complex)
- SLC46A3 (solute carrier family 46 member 3)
- CCNE2 (cyclin E2)
- EGLN3 (egl-9 family hypoxia inducible factor 3)
- CLSPN (claspin)
- KIAA0232 (KIAA0232)
- PLCG2 (phospholipase C gamma 2)
- FKBPL (FKBP prolyl isomerase like)
- PRPF38B (pre-mRNA processing factor 38B)
- ASTE1 (asteroid structure-specific endonuclease 1)
- YIPF3 (Yip1 domain family member 3)
- IGSF1 (immunoglobulin superfamily member 1)
- KAT2A (lysine acetyltransferase 2A)
- TAF15 (TATA-box binding protein associated factor 15)
- ETAA1 (ETAA1 activator of ATR kinase)
- FBXO5 (F-box protein 5)
- NRGN (neurogranin)
- MDM4 (MDM4 regulator of p53)
- JRKL (JRK like)
- SLC6A14 (solute carrier family 6 member 14)
- TRAF6 (TNF receptor associated factor 6)
- GALNT14 (polypeptide N-acetylgalactosaminyltransferase 14)
- EFNA4 (ephrin A4)
- KIFAP3 (kinesin associated protein 3)
- RPL23AP7 (ribosomal protein L23a pseudogene 7)
- ZNF770 (zinc finger protein 770)
- SLC67A1 (solute carrier family 67 member 1)
- EPN3 (epsin 3)
- MID1IP1 (MID1 interacting protein 1)
- ZFYVE16 (zinc finger FYVE-type containing 16)
- ZSCAN31 (zinc finger and SCAN domain containing 31)
- ZNF322P1 (zinc finger protein 322 pseudogene 1)
- NUBPL (NUBP iron-sulfur cluster assembly factor, mitochondrial)
- POLR1B (RNA polymerase I subunit B)
- BCL9 (BCL9 transcription coactivator)
- RAB17 (RAB17, member RAS oncogene family)
- SUOX (sulfite oxidase)
- BRINP3 (BMP/retinoic acid inducible neural specific 3)
- AP4M1 (adaptor related protein complex 4 subunit mu 1)
- UQCC1 (ubiquinol-cytochrome c reductase complex assembly factor 1)
- TMPRSS3 (transmembrane serine protease 3)
- PP14571
- TNRC6B (trinucleotide repeat containing adaptor 6B)
- ASPHD1 (aspartate beta-hydroxylase domain containing 1)
- RAD51AP1 (RAD51 associated protein 1)
- CDK5RAP2 (CDK5 regulatory subunit associated protein 2)
- ZNF516 (zinc finger protein 516)
- KPTN (kaptin, actin binding protein)
- STX10 (syntaxin 10)
- CORO1A (coronin 1A)
- PCNX4 (pecanex 4)
- GPRASP3 (G protein-coupled receptor associated sorting protein family member 3)
- NALF2 (NALCN channel auxiliary factor 2)
- TWSG1 (twisted gastrulation BMP signaling modulator 1)
- FPGT (fucose-1-phosphate guanylyltransferase)
- SCAMP4 (secretory carrier membrane protein 4)
- MINDY1 (MINDY lysine 48 deubiquitinase 1)
- POLD4 (DNA polymerase delta 4, accessory subunit)
- C1orf216 (chromosome 1 open reading frame 216)
- ZBED8 (zinc finger BED-type containing 8)
- RGS19 (regulator of G protein signaling 19)
- ZBTB3 (zinc finger and BTB domain containing 3)
- MMP9 (matrix metallopeptidase 9)
- PLCXD1 (phosphatidylinositol specific phospholipase C X domain containing 1)
- CENPQ (centromere protein Q)
- AKAP12 (A-kinase anchoring protein 12)
- LEMD3 (LEM domain containing 3)
- GLCE (glucuronic acid epimerase)
- MORC3 (MORC family CW-type zinc finger 3)
- NECAB3 (N-terminal EF-hand calcium binding protein 3)
- REEP4 (receptor accessory protein 4)
- WDR19 (WD repeat domain 19)
- NPY1R (neuropeptide Y receptor Y1)
- TRPS1 (transcriptional repressor GATA binding 1)
- NUP62CL (nucleoporin 62 C-terminal like)
- ZNF669 (zinc finger protein 669)
